Organism: Homo sapiens
Source: Harmonizome dataset Tahoe Therapeutics Tahoe 100M Perturbation Atlas
Set type: drug perturbation
Association: gene-drug perturbation associations by differential expression of gene following drug perturbation
Measurement: gene expression by RNA-seq

Increased expression (100):
ZFAND3 WDR43 CRIM1 MKLN1 DSCAM RASAL2 RBM39 RPS4Y1 PPP2R2A SIPA1L1 EIF3H ERBIN TFPI2 ANKRD11 RTN4 TM4SF1 MARCHF6 PTK2 ZNF292 PUM2 TRA2A YBX3 NUP58 ERO1A CYRIB
DHX15 PFDN2 MACF1 USP3 ZNF207 UBR5 KHDC4 MLLT10 WAC SPAG9 RICTOR YTHDC1 YME1L1 RBM33 SBF2 UGCG PDLIM5 HIF1A PUM1 NFAT5 RHEB RBM25 MORF4L1 CUL3 TFG
PPP2R5E RNF145 SIK3 SRGAP1 IST1 SREK1 AP2B1 GOLGA4 EWSR1 AKAP13 FMNL2 ADAM17 CTNNBL1 RERE TPD52 UBAP2L MIS18BP1 FXR1 TBL1XR1 JAK1 KDM3A PLOD2 GBE1 LUC7L2 RCOR1
FBXO11 ASH1L SETD5 RAD21 WTAP FAM168A GOLT1B ELL2 COG5 PCNX1 CDC73 BCLAF1 DYRK1A UBE2G1 NOP58 PRPF39 MAP4K5 ZEB1 FOXJ3 SFPQ PSMC6 KMT2C TRIP12 UIMC1 YTHDF3

Decreased expression (100):
- GAPDH (glyceraldehyde-3-phosphate dehydrogenase)
- HSP90AA1 (heat shock protein 90 alpha family class A member 1)
- FTL (ferritin light chain)
- MT2A (metallothionein 2A)
- POTEF (POTE ankyrin domain family member F)
- IGF2 (insulin like growth factor 2)
- TMSB10 (thymosin beta 10)
- PDE4D (phosphodiesterase 4D)
- PKM (pyruvate kinase M1/2)
- ACTG1 (actin gamma 1)
- VIM (vimentin)
- NQO1 (NAD(P)H quinone dehydrogenase 1)
- HSP90B1 (heat shock protein 90 beta family member 1)
- PM20D1 (peptidase M20 domain containing 1)
- FGB (fibrinogen beta chain)
- LDHA (lactate dehydrogenase A)
- FTH1 (ferritin heavy chain 1)
- EGR1 (early growth response 1)
- IER3 (immediate early response 3)
- ASPH (aspartate beta-hydroxylase)
- PFN1 (profilin 1)
- ENO1 (enolase 1)
- MCL1 (MCL1 apoptosis regulator, BCL2 family member)
- P4HB (prolyl 4-hydroxylase subunit beta)
- HSPA5 (heat shock protein family A (Hsp70) member 5)
- HMGA1 (high mobility group AT-hook 1)
- CYP1B1 (cytochrome P450 family 1 subfamily B member 1)
- EEF2 (eukaryotic translation elongation factor 2)
- HSPD1 (heat shock protein family D (Hsp60) member 1)
- CXCL8 (C-X-C motif chemokine ligand 8)
- FOSB (FosB proto-oncogene, AP-1 transcription factor subunit)
- YWHAB (tyrosine 3-monooxygenase/tryptophan 5-monooxygenase activation protein beta)
- CALM1 (calmodulin 1)
- RPLP1 (ribosomal protein lateral stalk subunit P1)
- LOC112694756 (uncharaterized LOC112694756)
- WWOX (WW domain containing oxidoreductase)
- CYP24A1 (cytochrome P450 family 24 subfamily A member 1)
- RPL19 (ribosomal protein L19)
- TAGLN2 (transgelin 2)
- TPI1 (triosephosphate isomerase 1)
- S100A10 (S100 calcium binding protein A10)
- RPS8 (ribosomal protein S8)
- PITPNC1 (phosphatidylinositol transfer protein cytoplasmic 1)
- RPS6 (ribosomal protein S6)
- BASP1 (brain abundant membrane attached signal protein 1)
- MORF4L2 (mortality factor 4 like 2)
- YBX1 (Y-box binding protein 1)
- YWHAZ (tyrosine 3-monooxygenase/tryptophan 5-monooxygenase activation protein zeta)
- DYNC1H1 (dynein cytoplasmic 1 heavy chain 1)
- COXFA4L3 (cytochrome c oxidase associated subunit FA4L3)
- HSP90AB1 (heat shock protein 90 alpha family class B member 1)
- ROBO2 (roundabout guidance receptor 2)
- IGFBP4 (insulin like growth factor binding protein 4)
- FOS (Fos proto-oncogene, AP-1 transcription factor subunit)
- GNAS (GNAS complex locus)
- BICC1 (BicC family RNA binding protein 1)
- S100A6 (S100 calcium binding protein A6)
- PFKP (phosphofructokinase, platelet)
- MAML3 (mastermind like transcriptional coactivator 3)
- SOD2 (superoxide dismutase 2)
- TPM4 (tropomyosin 4)
- IGFBP3 (insulin like growth factor binding protein 3)
- SHANK2 (SH3 and multiple ankyrin repeat domains 2)
- RPL23 (ribosomal protein L23)
- TXNRD1 (thioredoxin reductase 1)
- HMGB1 (high mobility group box 1)
- HLA-B (major histocompatibility complex, class I, B)
- RPL28 (ribosomal protein L28)
- SYNE2 (spectrin repeat containing nuclear envelope protein 2)
- TUBB (tubulin beta class I)
- NNMT (nicotinamide N-methyltransferase)
- APLP2 (amyloid beta precursor like protein 2)
- RPS19 (ribosomal protein S19)
- LDHB (lactate dehydrogenase B)
- NCOA7 (nuclear receptor coactivator 7)
- RPS3 (ribosomal protein S3)
- EFNA5 (ephrin A5)
- PDIA3 (protein disulfide isomerase family A member 3)
- EDIL3 (EGF like and discoidin domains 3)
- RPL37A (ribosomal protein L37a)
- CAVIN1 (caveolae associated protein 1)
- ANXA2 (annexin A2)
- RPS25 (ribosomal protein S25)
- BIRC3 (baculoviral IAP repeat containing 3)
- POLR2A (RNA polymerase II subunit A)
- HLA-A (major histocompatibility complex, class I, A)
- SERPINE2 (serpin family E member 2)
- RPS24 (ribosomal protein S24)
- RPL4 (ribosomal protein L4)
- DOCK4 (dedicator of cytokinesis 4)
- THSD4 (thrombospondin type 1 domain containing 4)
- ITGB1 (integrin subunit beta 1)
- IFITM3 (interferon induced transmembrane protein 3)
- VPS72 (vacuolar protein sorting 72 homolog)
- LMAN1 (lectin, mannose binding 1)
- S100A11 (S100 calcium binding protein A11)
- PTGS2 (prostaglandin-endoperoxide synthase 2)
- IMMP2L (inner mitochondrial membrane peptidase subunit 2)
- RSPO3 (R-spondin 3)
- MYOF (myoferlin)

Gene set: Aprepitant_NCI-H2030
Aprepitant perturbation in NCI-H2030 cell line (Tahoe Therapeutics)
